# PLK3_knockdown_121_GSE27869

Organism: Homo sapiens
Source: Enrichr library Kinase Perturbations from GEO
Set type: genes differentially expressed after knockdown, knockout, mutation or overexpression of the named gene
Resource: http://www.ncbi.nlm.nih.gov/geo/

Up-regulated or higher (300):
BTRC, MALSU1, ATF1, TRIM34, DHX35, CKLF, EMC8, TMED3, CSRNP1, RIOK1, ILKAP, TPM1, ZMAT2, SRXN1, DUSP4, TRAF4, ZBTB47, CXorf38, APOC4, SCD5, MIB1, MCU, RDH14, OTULIN, CIAPIN1,
PHF13, MAPRE2, CLDN15, STK17A, LRRC8D, ERO1A, TMEM164, RORA, CD1B, MEMO1, CREM, LOC158402, TM4SF19, SPATA2, FGD6, MRPS15, EMC9, RDH13, S100A6, KLHL28, CPNE2, PORCN, POLR2D, RFK, TWNK,
HYLS1, SEC22A, TMEM147, SLFN11, TMTC3, RPL18A, ARHGAP19, PROP1, ZMYND10, H4C5, CHCHD5, TMEM161B, CCN1, MGAT1, HLA-DQB2, PRORP, RPL15, SHROOM3, GDE1, DNAL1, TAF1B, MRPL16, WDR91, ARHGAP17, PRKCD,
NKIRAS2, MATN3, NAXD, INPP4B, BRD1, PPTC7, FEM1B, PUM1, MRPL40, ZC3H10, SNUPN, SLC25A46, HSPA8, SMAD5, CCNE1, RPLP2, KCNQ4, METTL18, TACC3, SLC25A21, COA6, FCF1, ALG2, KDM2B, TIPARP,
ADAMTS14, SETDB1, HOXA11, USP47, UTP15, EMC4, THBS2, HCG18, CNST, SLC27A3, FBXW7, HPS6, DYNLT2B, MPC2, HEBP2, AKR1B1, KLHL36, PPCDC, INPP1, UPF2, NT5C2, GCFC2, EBPL, NDUFA12, MOSPD1,
KCTD15, TBCB, TBC1D14, AOPEP, BKGD, PDCD6, SCYL3, YIPF4, LRRC42, RPL41, SLC5A4, CNOT11, ALKBH3, SH3PXD2A, CAMLG, NTN3, ZNF672, CACNG3, SMIM7, DHX36, RPS15A, MALT1, SPHK2, COA1, LDLR,
HEBP1, MED10, ANKRD49, PANX1, PIGM, DTNBP1, MTDH, FNDC11, CGGBP1, USP19, TADA2A, XPO5, STK11IP, FUT4, DDX31, MKNK1, PNLIPRP2, NOAZFP, TPM3, TMEM127, POLI, WWP1, MAPKAP1, NFKBIE, KLHL42,
GTF2E1, NCOR1, RPL34, PCLO, BAP1, TCF25, TPI1, WDR77, PTTG1IP, MIR31HG, NOD1, DALRD3, SLC35G2, KANK2, CAPN6, DMAC2, DUSP2, TMEM41B, ZNF333, FHIP2A, EEF2K, NARS2, EIF3E, FBXO30, BCL7A,
TMEM126A, COG3, NUTF2, ZNF395, FBXL4, C14orf119, STX6, MUL1, SPATA7, PNPO, LOXL4, TSPAN14, METRN, CCDC107, TMEM150A, TBC1D20, ZBTB34, ATF6, SNHG21, SNAPC2, JMJD1C, TSPAN17, PLGRKT, CCNYL1, ACVR2B,
AIMP1, SIRAL1, ICAM4, YJU2, TNFRSF11B, HEXIM1, SMAD2, SLC35E3, COPS7A, UFSP2, FFAR1, FAHD2CP, CFHR5, SUPT3H, NUMB, RNPS1, RPS14, INTS12, SETX, RHOQ, DLGAP4, TDP1, FOSL2, THEM4, NBAS,
ENTPD6, NDUFB11, SAP30L, TNIP2, KMT5B, N4BP3, MON1A, DPF2, DYRK1A, ASPSCR1, ZNF7, DDX56, RBBP6, ORAI2, DMWD, GSR, ATG14, OSER1, CPSF4, MSH3, POLDIP2, SDF2L1, C18ORF21, PEX5, AP3S2,
ALG9, EGLN1, GIN1, ZZZ3, NDFIP1, MYC, CAMTA2, SLC66A3, HEIH, GLUL, ZNF696, NACC1, SLC41A1, MTCH2, SPIN1, CCDC71, PHC2, ZC3H7B, PPP2R3A, FN1, HLCS, SYPL1, CLASRP, GPR157, NUP93

Down-regulated or lower (300):
AAR2, ABCA3, ABCB6, ABI2, ACAD9, ACSL4, ADO, ADORA2A, AKAP1, ALAS1, ALDH8A1, ALG12, ANAPC5, ANKRD27, ANKRD55, ANO6, ANXA2, AP1M1, APC, APOO, ARHGDIA, ARHGEF3, ATG13, ATG16L1, ATG5,
ATP2C1, ATP6V0E1, ATP7A, ATP8B1, ATP8B2, B3GALT6, BCKDK, BICRA, BLOC1S2, BLTP3A, BPNT2, BRI3, BTN2A2, CACNB1, CANT1, CCDC106, CCNJ, CCNY, CD248, CDK7, CDR2L, CELF1, CENPK, CENPL, CHD6,
CHMP2B, CLN8, CMAS, CMTR1, CPPED1, CRX, CRYZ, CSNK1A1, CSTF2T, CTDSP2, CTPS1, CYC1, CYRIB, DDX49, DDX50, DEFB126, DES, DESI1, DHRS3, DMTN, DNAJC3, DNAJC5B, DTWD1, DUSP11, DYRK3,
EBAG9, ECHDC1, ELK1, ENDOG, ENTPD7, EPB41, EPHA2, ERCC2, ERG28, ESAM, ESYT2, F8, FAM199X, FAM50B, FAM8A1, FBXL20, FBXO21, FBXO31, FEM1A, FGF23, FIS1, FLVCR1, FLYWCH1, GATD3, GCA,
GCDH, GGNBP2, GPT2, GSTK1, H2AC25, HACD1, HACE1, HADHB, HECTD4, HIF1AN, HMG20A, HOPX, HPRT1, HSD17B10, HSDL1, HSPB8, IDH3G, IDNK, IFT172, IGF2BP1, IGFLR1, IL6, IMPA1, INTS7, ITPK1,
JMJD4, KDM5A, KIAA1549, LAMTOR5, LARS2, LIN7A, LMBR1L, LOC401052, LTAP1, LZTFL1, MAGT1, MAP1LC3B, MAPK9, MARCHF6, MARCHF8, MBD5, MDH1, MEA1, MEAF6, MED24, MED4, MFSD1, MFSD8, MIEF1, MMP3,
MOB4, MRPL18, MRPL45, MRPL52, MRPL9, MTO1, NDUFA1, NDUFA7, NIBAN1, NPAS2, NPC1, NPTXR, NPVF, NSD1, NSL1, NSMCE4A, NUB1, NUFIP2, NXPE3, OPA3, OXCT2, PAK1, PARL, PDZD11, PECAM1,
PEX2, PHLDA2, PI4KB, PIGB, PIGC, PIP4K2B, PITX3, PLCD3, PLK1, PLXNA2, POFUT1, POLDIP3, POLE, PON2, POU2AF1, PROSER1, PRPF18, PRPS1, PRR13, PRRG1, PSMA5, PSMC4, PTCD2, PTPRA, RAB22A,
RAB31, RALBP1, RBBP9, RBFA, RBM8A, RELT, RGL1, RITA1, RPL32, RPS12, RPS6KA3, RTCB, RTP3, S1PR3, SAP130, SARM1, SCAMP3, SCAP, SCML1, SEC14L1, SEL1L3, SENP6, SERPINE1, SESN2, SFSWAP,
SGO2, SIAH2, SLC10A3, SLC1A7, SLC23A2, SLC25A12, SLC25A13, SLC25A32, SLC29A1, SLC37A1, SLC43A1, SLTM, SMOC1, SMS, SNRPC, SNRPD3, SNX8, SP1, SRPRB, SS18L1, ST13, STARD4, STK38L, STRADB, TACSTD2,
TAX1BP1, TBC1D16, TBC1D9, TBL1X, TEX261, TFEB, THAP4, THOC7, TIMM8B, TM4SF18, TMEM181, TMEM218, TMEM42, TMX4, TNFAIP1, TOMM40L, TOMM7, TPST1, TPT1, TRAPPC3, TRIAP1, TRMT61B, TTC1, TTLL12, TUBE1,
UBA3, UBE2J1, UBE2W, UBIAD1, VANGL1, VAPA, VASP, VEGFB, VPS26C, VPS41, VRK3, XKR8, YWHAQ, YWHAZ, ZCCHC7, ZDHHC17, ZEB1-AS1, ZFAND1, ZFYVE1, ZNF25, ZNF418, ZNF512B, ZNF544, ZNF586, ZRANB2

Study: GSE27869
